Organism: Mus musculus
Source: Enrichr library TF Perturbations Followed by Expression
Set type: genes differentially expressed after knockdown, knockout, mutation or overexpression of the named gene
Resource: http://www.ncbi.nlm.nih.gov/geo/

Up-regulated or higher (184):
Myh7, F11, Tchhl1, Nppb, Pcdh20, Mrgbp, Hmgb4, Egr2, Cenpi, Sgpp2, Trim40, Capstert, Areg, Galr2, Exosc6, Lrrtm4, Fbxo2, Lrp1b, Hsd3b1, Shox2, Sack1e, Ankrd34b, Casq1, P3h2, Ccdc70,
Cabp1, S100g, Lkaaear1, Cabp7, Slc12a8, Krt80, Fshb, Ano3, Cpz, Aqp6, Nalf1, Hemgn, Gpc5, PIH1D3, SDR16C6P, Sry, Ankef1, Abca4, Col14a1, Six6, Vwce, Krt18, Adh7, Rmst, Bmp7, Gypa,
Bst1, Chl1, Dazl, Slc16a8, Adam32, Synpr, Spink4, Myl9, Ankrd55, Tmprss11e, Ugt2a3, Prdm14, Nefm, Bco2, Haspin, Ripply2, Bpifc, Apof, Kif2b, Gjb5, Kcnk12, Pak5, Jakmip2, Cd207, Il3,
Dusp26, Fras1, Gabrb2, Nrg1, Dync1i1, Ccn4, Cd300lb, Mei4, Prg3, Rd3, SIGLEC5, Htr1f, Tfcp2l1, Kif14, Cep72, Skap1, Tm6sf1, C1qtnf3, Tchh, Hyal6, Spp2, Thsd7b, Acta1, Vwc2l, Slc39a12,
Ddx43, Tmem200c, Casp14, Tbr1, Plppr5, Kcng1, Tnni1, Serpina7, Tnfsf14, Nanog, Ccdc17, Cdc7, Gja8, Rab3b, Tnr, Ska1, Rad51c, Clec16a, Frmd3, Paqr6, CLCA3P, Grp, Arsj, Cyp17a1, Ttr,
Nkpd1, FAM183BP, Plcl1, Gas2l3, Guca2a, Cd24a, Erbb4, Crh, Cldn8, Ankrd7, Rab31, Grk1, Esco2, Tmprss13, Reg3g, Gje1, Tll1, Tfap2e, Clic6, Phka1, Hcar1, Apela, Tas1r1, Hnf4g, Fam110c,
Klk4, Nphs2, Slc6a14, Dmkn, Kcne1, Krt2, Lama1, Kcnj14, Mybpc2, Myl7, Luzp2, Barhl2, Gpr15, Sptlc3, Il7, Pgap1, Clca2, Bhlhe23, Glipr1l2, Bub1b, Fabp7, Rgs13, Tubb2b, Sntb1, Col9a3,
Slc24a2, Cers3, Nkx6-2, Clec5a, Slc22a1, Cfap70, Evi2a, Pih1d2

Down-regulated or lower (106):
Dcc, Acsm5, Adamts20, Amacr, Ang, Ano10, Ano9, Aqp4, Arg1, Atp6v0a4, Bola1, Cacna1s, Cckar, Ccr3, Cdh7, Cdk2, Celf6, Cftr, Chrm4, Cpq, Cripto, Ddx4, Defa4, Dennd1c, Dgkg,
Dlx1, Dmp1, Eldr, Fam47c, Fgf17, Frem1, Galnt3, Gfi1, Gipc3, Gpr179, GUCY2EP, H1f9, H2bw2, Hhipl2, Hoxc10, Hoxd9, Hsh2d, Il18r1, Il1rapl2, Il9r, Iqcf3, Kcnd2, Krtap19-3, Krtap3-2, Lefty2,
Lin7a, Lrrc31, Lrrc34, Mog, Mptx1, Msln, Myf5, Myoz3, Nek11, Nek5, Neurod6, Ngef, Npas1, Otx2, P2ry10, Pabir3, Papln, Pate4, Pcdhb14, Pdcl2, Pde4d, Pglyrp2, Phex, Pkhd1, Plag1,
Plcxd1, Pnma2, Prph2, Qrfpr, Rcvrn, Rps16, Rspo4, Rxfp1, Scn4b, Sh2d1a, Slc15a5, Smc1b, Sntg1, Sowaha, Sox1, Sox30, Sox8, Sp8, Spmip9, Sprr1b, Stoml3, Sult1b1, Tacr3, Tmem232, Tmie,
Trim14, Trpc4ap, Tyw2, Uap1l1, Vnn1, Vwa3b

Set: ZFPM2 KO MOUSE GSE15078 CREEDSID GENE 179
Study: GSE15078
